Gene list: LJP005 HS578T 3H-TG-101348-1.11
Species: Homo sapiens
Database: Enrichr library LINCS L1000 Chem Pert
Set type: genes differentially expressed after treatment with a drug or compound
Resource: https://clue.io/

Up-regulated or higher (53):
- PPP1R15A (protein phosphatase 1 regulatory subunit 15A)
- PSPH (phosphoserine phosphatase)
- RGS2 (regulator of G protein signaling 2)
- GULP1 (GULP PTB domain containing engulfment adaptor 1)
- KLF4 (KLF transcription factor 4)
- GREM1 (gremlin 1, DAN family BMP antagonist)
- CHAC1 (ChaC glutathione specific gamma-glutamylcyclotransferase 1)
- SLC4A4 (solute carrier family 4 member 4)
- CDKN1A (cyclin dependent kinase inhibitor 1A)
- IGKC (immunoglobulin kappa constant)
- IGHM (immunoglobulin heavy constant mu)
- ZNF331 (zinc finger protein 331)
- ADH1B (alcohol dehydrogenase 1B (class I), beta polypeptide)
- RBP1 (retinol binding protein 1)
- NR4A2 (nuclear receptor subfamily 4 group A member 2)
- IGLJ3 (immunoglobulin lambda joining 3)
- H2BC12 (H2B clustered histone 12)
- LUM (lumican)
- HSPA6 (heat shock protein family A (Hsp70) member 6)
- TOB1 (transducer of ERBB2, 1)
- TAC1 (tachykinin precursor 1)
- PMAIP1 (phorbol-12-myristate-13-acetate-induced protein 1)
- PTP4A1 (protein tyrosine phosphatase 4A1)
- SLC7A11 (solute carrier family 7 member 11)
- IGL (immunoglobulin lambda locus)
- IGLV3-19 (immunoglobulin lambda variable 3-19)
- SLC26A2 (solute carrier family 26 member 2)
- SEL1L3 (SEL1L family member 3)
- ELF3 (E74 like ETS transcription factor 3)
- FEZ1 (fasciculation and elongation protein zeta 1)
- SIK1 (salt inducible kinase 1)
- SST (somatostatin)
- STAT3 (signal transducer and activator of transcription 3)
- HERPUD1 (homocysteine inducible ER protein with ubiquitin like domain 1)
- TFPI2 (tissue factor pathway inhibitor 2)
- DUSP3 (dual specificity phosphatase 3)
- DDIT4 (DNA damage inducible transcript 4)
- GUSBP11 (GUSB pseudogene 11)
- NUP210 (nucleoporin 210)
- IGLV1-40 (immunoglobulin lambda variable 1-40)
- ASNS (asparagine synthetase (glutamine-hydrolyzing))
- ICAM3 (intercellular adhesion molecule 3)
- IGLV2-23 (immunoglobulin lambda variable 2-23)
- RGS1 (regulator of G protein signaling 1)
- FKBP11 (FKBP prolyl isomerase 11)
- IGKV4-1 (immunoglobulin kappa variable 4-1)
- MAN2B1 (mannosidase alpha class 2B member 1)
- TSC22D3 (TSC22 domain family member 3)
- IGKV3-20 (immunoglobulin kappa variable 3-20)
- CTH (cystathionine gamma-lyase)
- IGHD (immunoglobulin heavy constant delta)
- IGKV1-5 (immunoglobulin kappa variable 1-5)
- HLA-DPB1 (major histocompatibility complex, class II, DP beta 1)

Down-regulated or lower (47):
ACSL1, ADRB2, ALOX15B, ANGPT1, APOD, ASPH, AZGP1, BEX1, CAV1, CCL2, CD24, CEBPA, CHI3L1, CHI3L2, COQ8A, CRIM1, CSGALNACT1, CX3CR1, DDX3Y, DEPP1, EDN1, GABRE, GABRP, GBP1, GBP2,
GLIPR1, HACD3, IFI44, IFI44L, IGF2BP3, KRT18, LPAR6, MYBPC1, NPDC1, PRKCH, PTN, RGS5, RRM2, RTN2, SCGB2A2, SERPINA1, SERPINB2, SPP1, TCF7L2, TFPI, TLR4, TM4SF1
